Organism: Homo sapiens
Source: Enrichr library Ligand Perturbations from GEO
Set type: genes differentially expressed after treatment with a ligand
Resource: http://www.ncbi.nlm.nih.gov/geo/

Up-regulated or higher (335):
ACADVL, ACTB, ACTG1, ACTN1, ADM, ALDOA, ALPL, ANKRD1, ANXA1, ANXA5, APOE, ARAP3, ARID3B, ARMCX2, ARSK, ATP5F1D, ATP6V0C, BHLHE40, BOP1, BZW1, C1QBP, C1QL2, CALM2, CALU, CANX,
CAPN2, CARD10, CARM1, CASP3, CAVIN3, CCN2, CCND1, CCT2, CCT7, CD81, CD99, CDH2, CDV3, CEBPB, CH25H, CHST7, CHSY1, CLCN7, CLIC1, CLIP2, CNTNAP2, COL4A1, COL7A1, COL8A1, COTL1,
COX5A, CSNK1A1, CSRNP1, CTXN1, CXCL1, CXCL5, CYB5B, CYP26A1, CYP51A1, DAGLA, DAPK3, DHCR24, DNMT1, DPYSL3, DUS1L, DUSP5, DYNC1H1, EEF1A1, EEF1D, EEF2, EFNB2, EGR1, EHD1, EIF2S2, EIF3C,
EIF5A, ELOVL6, EML4, EMP3, ENC1, ENO1, EPCAM, EPHA2, ERRFI1, ESAM, ESYT1, EVA1B, EXTL3, EZR, FABP5, FASN, FDFT1, FLNA, FLNC, FOXD1, FRMD8, FSTL1, FTH1, FTL, G3BP1,
GABBR1, GADD45A, GAL, GARS1, GATAD2A, GFPT2, GJA1, GNAS, GNL2, GSTO1, HAS3, HDLBP, HGS, HK1, HMGCR, HMOX1, HNRNPD, HNRNPM, HPCAL1, HSD17B12, HSP90B1, HSPA8, IARS1, ID3, IDI1,
IER2, IER3, IGF2BP2, IGFBP2, IGFBP4, IGFBP6, IL11, IL4R, ITGB1, ITM2B, ITM2C, ITPR3, JARID2, KATNBL1, KCNF1, KHSRP, KIFC3, KLF6, KPNB1, KRT18, KRT19, KRT8, L1TD1, LAMC1, LASP1,
LBR, LDLR, LMNA, LPCAT1, LRRC8A, LSR, MANF, MAP2K2, MAT2A, MCM7, METTL21A, MFGE8, MICAL1, MIDN, MIF, MRPL12, MTCH1, MYADM, MYC, MYH9, MYL12A, NAV2, NCOA4, NDRG1, NDUFS8,
NET1, NFKB1, NIBAN2, NOP16, NOP53, NPC1, NPIPA1, NSUN2, NWD1, OAZ1, ODC1, OLFML3, PABPC1, PCBP1, PDIA3, PDLIM7, PEA15, PFN1, PHC1, PHLDA1, PHLDA2, PIEZO1, PIK3CD, PITPNB, PLAAT3,
PLAU, PLEC, PLIN2, PLIN3, PLK2, PLS3, PLSCR3, PODXL, POLR1G, PPDPF, PPP1R15A, PPP2CA, PPP4R1, PRAG1, PRNP, PRSS23, PSMD11, PTMA, PUF60, PUS1, PXDN, RAB34, RAC1, RAI14, RANBP1,
RANGAP1, RBPMS, RBPMS2, REXO2, RGS3, RHOC, RPL27A, RPL32, RPL36, RPL41, RPS18, RPS2, RPS3A, RTKN, RTN4, S100A10, SAT1, SCD, SDC3, SDF2L1, SELENOH, SELENOS, SEPTIN5, SERBP1, SERPINE1,
SFN, SGK1, SH3BGRL3, SH3BP1, SHC1, SINHCAF, SIPA1L1, SLC1A5, SLC20A1, SLC25A3, SLC25A39, SLC25A6, SLC2A3, SLC3A2, SLC43A3, SLC4A7, SLC75A1, SLC7A5, SMS, SOCS2, SOX8, SPARC, SPATC1L, SPATS2L, SPIB,
SPP1, SPRED1, SPRY2, SQSTM1, SRM, SRSF1, SRSF2, SRXN1, STK25, TAGLN, TAGLN3, TCEAL8, TCF7, TEAD4, THY1, TIMP1, TIMP3, TMEM158, TMEM97, TMEM98, TMSB4X, TNFAIP2, TNFRSF10B, TNFRSF12A, TNFRSF1A,
TNFRSF21, TOP1, TOX2, TPBG, TPM4, TRIB1, TRIML2, TRIP10, TSLIG3B, TUBA1A, TUBA1B, TUBB2A, TUBB2B, TUBB3, TUBB6, TXNRD1, UHRF1, UPP1, VASP, VCL, VGF, VIM, VWA1, WDR18, WEE1,
XPNPEP3, YBX1, YBX3, YWHAH, YWHAZ, ZFAND5, ZFP36, ZFP36L1, ZSCAN10, ZYX

Down-regulated or lower (265):
ERH, LGALS1, RBX1, NDUFS5, SF3B2, MRPL51, RPL7A, DAD1, GPRC5B, SLIRP, TRIM28, IFITM1, GPT2, EIF4A1, RPS21, PHF10, SEM1, BASP1, BRD2, UBL5, UQCRQ, SSRP1, MGST3, RPS8, ATP5PD,
TPT1, RPL24, RPL23, H4C3, RPL5, NDUFA11, RPL6, UGP2, RPL36A, NPM1, DYNLL1, GABARAP, PSMB5, SS18L2, HINT1, MYL6, SUPT16H, OGA, RPL10A, COX4I1, NINJ1, PDPN, SPAG5, RPS14, ANAPC5,
BIRC5, TENT5B, RPS16, RPL23A, TMSB10, FAM53C, SEC11A, RPL26, ATP5PF, HMGN3, VDAC3, TMEM9, HSBP1, NPC2, PARK7, PCDH18, COX7A2, SOD1, TRAPPC4, ECHS1, RPRM, CCNB1, RACK1, RPS12, NOP10,
RPL27, DAG1, CRIPTO, DNMT3B, NUCKS1, ATP5F1E, PCGF2, HNRNPC, MT2A, EIF1, RPS7, RPLP0, SARNP, TXN, PSMA2, SF3B5, HMGN2, PSMB6, ATOX1, MCM3, ARL2, FAU, NDUFA1, RPS27, RPL3,
RPL11, PHGDH, FRAT2, MXD4, ATP5F1C, DPY30, RPL35, ZMYM3, ROR1, SRI, RPS24, PFDN5, NDUFV2, COXFA4, NDUFS6, NDUFB1, CCNB2, TOMM7, PSME2, RPL13A, PRICKLE1, RPL38, AIF1L, H2AZ1, RPS20,
RGMA, RPS27L, PCBP2, COX6C, PPP1CC, EIF4E2, FOXO1, UQCRH, RPL34, RPS28, ID1, UQCR10, PSMB7, RPS6, ATP6V0E1, SNRPF, CGNL1, FGFR3, PSMB2, NEDD8, ATP5PO, SSR2, SELENOW, RPS15A, RPLP2,
AURKB, PSMB1, LDHA, SNRPE, NDUFB4, NME1, RPS17, JPT1, RPL37, RPSA, SLC25A5, AKR1B1, NDUFA13, H3-3A, HSPE1, SIVA1, MRPS24, GLUL, RPLP1, TAF15, PRICKLE4, NDUFA2, NUP37, SAE1, KPNA2,
AURKA, IRX2, TPI1, TIMM8B, NONO, CSRP2, MT1X, RPS26, NDUFB2, HDGF, COX7B, RPL19, RPL4, SEC61G, FADS2, ILF2, PTTG2, TMEM14C, ATP5MC1, PSMB3, SALL4, PTTG1, EEF1G, LEFTY1, CDCA7L,
CKS2, HNRNPA3, RPS3, CDC20, SSU72, CDKN1C, POLR2L, ATP5MC3, LAMTOR5, COBL, AHSA1, NDUFA12, IDH1, PRDX1, SPHK2, RPL35A, GAPDH, CDKN1A, EIF2B4, UBB, POLR2H, RPS10, TCF7L1, RPS13, ISCA2,
RPS23, SF3A3, COX6B1, B3GNT1, BRK1, RPS25, GANAB, EDF1, TRIAP1, LSM3, MT1H, ELOB, CAP1, ICMT, HMGB2, ATP5MF, RBPJ, OTX2, RPL31, TMA7, UBA52, RPL12, RPL37A, RPS19, COX6A1,
DNAJC8, SNRPD2, NDUFB8, GSTP1, PCLAF, KIF20A, STMN2, RPS27A, WDR83OS, TKT, COX7C, RPP21, RPL36AL, RPS29, RPL30

Gene list: fibroblast growth factor 2 (FGF2)_human_embryonic fibroblast_GDS2422_ligand:9
Study: GDS2422
